# lynestrenol

Organism: Homo sapiens
Source: DSigDB
Evidence: expression signature from Connectivity Map microarrays

Up in HL60 cells (1):
- ABCA1 (ATP binding cassette subfamily A member 1)

Up in MCF7 cells (27):
ISG20, DDIT3, GADD45B, H3C10, PMAIP1, SLC7A11, VEGFA, H3C2, H3C1, H3C11, MAFF, H3C8, EGR3, ABCG1, H3C7, H3C4, JUN, SEMA3B, H3C3, PHLDA1, ATF3, DDIT4, EGR1, H3C12, H3C6,
MYBL1, TNFAIP3

Down in PC3 cells (25):
- JAG1 (jagged canonical Notch ligand 1)
- SCARB2 (scavenger receptor class B member 2)
- TMPO (thymopoietin)
- SMARCA2 (SWI/SNF related BAF chromatin remodeling complex subunit ATPase 2)
- MTMR1 (myotubularin related protein 1)
- EML4 (EMAP like 4)
- TOR1AIP1 (torsin 1A interacting protein 1)
- WDR76 (WD repeat domain 76)
- SS18 (SS18 subunit of BAF chromatin remodeling complex)
- TMED2 (transmembrane p24 trafficking protein 2)
- PALM2AKAP2 (PALM2 and AKAP2 fusion)
- RDX (radixin)
- THBS1 (thrombospondin 1)
- SZRD1 (SUZ RNA binding domain containing 1)
- APLP2 (amyloid beta precursor like protein 2)
- SMARCC1 (SWI/SNF related BAF chromatin remodeling complex subunit C1)
- TBL1XR1 (TBL1X/Y related 1)
- KLHDC10 (kelch domain containing 10)
- UBE4B (ubiquitination factor E4B)
- SLC16A1 (solute carrier family 16 member 1)
- LIMD1 (LIM domain containing 1)
- ILF3 (interleukin enhancer binding factor 3)
- SKP2 (S-phase kinase associated protein 2)
- PRKDC (protein kinase, DNA-activated, catalytic subunit)
- ATM (ATM serine/threonine kinase)

Up in PC3 cells (10):
AQP3, ABCA1, CXCL3, ATF3, RAD23B, RPL14, CXCL2, EEF1D, PTGES, RPS11
